Organism: Rattus norvegicus
Source: Enrichr library DrugMatrix
Set type: genes differentially expressed in rat or human cells and tissues after a compound
Resource: https://ntp.niehs.nih.gov/drugmatrix/

Up-regulated or higher (302):
Rnf128, Iah1, Npc2, Hadhb, Cyp7a1, Churc1, Proc, F10, Arg1, Asgr2, Ppif, Atp6v1h, Serpina10, Uqcrh, Eif4a1, Selenop, RGD1565889, Acadvl, Cp, S100a13, Fbxo9, Rcl1, Cops9, Rpl39, Gne,
Tnfsf12, Vps25, Qprt, Jagn1, Folr1, Sts, Lrp11, Nr0b2, Marchf6, Babam2, Nit2, Bkgd, Dmgdh, Stat2, Ahcy, Agt, Mtss1, Fbxo21, Pxmp4, Sephs2, Tprg1l, Mtarc1, Tmt1a, Hacl1, Adh1c,
Swi5, Kmo, Immt, Mpc1, Oplah, Pbld1, Cox7a2l, C1qa, Sult2a1, C17h6orf62-ps1, Sds, Acaa2, Decr1, Larp4b, Serpina3c, Ppp2r5e, Atp1b1, Gnmt, Nudt4, Sc5d, Ca5a, Ube2b, Trap1, Fmo3, Rrbp1,
Apoa1, Pgk1, Slc25a10, Hadh, Tmem97, Ube2g2, Gys2, Lgals3bp, Plpbp, Ostf1, Dpyd, Apcs, Pxmp2, Lrpap1, Abhd14b, Dcxr, Plbd2, Tat, Zfp354a, Akr1c14, F5, Apoa2, LOC100125365, C3, Jam2,
Urah, Pgcka1, Hpn, RGD1564906, Irf9, Dsp, Ang, Wdr12, Usp18, Cyp2c6, Ripk4, Mfsd2a, Arhgap21, Yipf1, Fkbp5, Klkb1, Spp2, Polg2, Usp33, Hspa8, Atp6v0b, Gsr, Psmd3, Adi1, Prodh1,
Usp5, Ciapin1, Rbp1, Pfdn5, Slc66a2, Nr1i2, Fasn, Msrb1, Acox1, Itpa, Fth1, Il6r, Rpl23, Rpl10a, Plcg1, Furin, Ccl6, Jade1, Rbm39, Cd302, Eif2s1, Pts, Serping1, Rps10, Gdf15,
Dio1, Rps19, Mvk, Vps29, Cdo1, Stap2, Srm, Pnp, Xylb, Lamp1, Dpys, Ei24, Smim14, Ivns1abp, Baat, Acadl, Baz1b, Chpt1, Esd, Enpp2, Lamtor1, Nlrp6, Ehhadh, Degs1, Tmed7,
Cstb, Tfrc, Ctss, RGD1565157, Glyatl2, Timm8a1, Higd2a, Glul, Ubl3, Dpp4, Pfkfb1, Ptgis, Bsg, Psme4, Psma6, Pck1, Serpina11, Pon2, Mat1a, C1qb, Sar1b, Hprt1, Dhdds, C9, Ubr7,
Gda, Retreg1, Pgam1, Sdhd, Tyrobp, Cyb5a, Akr1d1, Isoc2b, Uso1, Cyp17a1, Tmem223, Tns1, RGD1563521, Col4a1, Sdhb, Rab29, Slc38a3, Atp5mc2, Stat3, Ftcd, Selenow, Pigu, Txnip, Nrbp2, Pnpla2,
Rdh16, Herpud1, Tmem14c, Dalrd3, Mat2b, Col18a1, Itih3, Ece1, LOC679725, Eif5, Hmgcr, Msmo1, Cyp1a2, Rps6, Mtarc2, Ammecr1l, Pold4, Ufsp2, Copb2, Echs1, RGD1561181, Cpt1a, Tmem176a, Cyp2c22, Gabarap,
Fcgrt, Pcsk6, Slc6a13, Cyp2e1, Amfr, Plac8, UGT1A6, Tpt1, Gnpnat1, Cib1, Eef1b2, Fcna, Cpn1, Gamt, Adamtsl4, Slc25a33, Nnt, Serpind1, As3mt, Pccb, Slc37a4, C1qc, Clk4, Serpina3n, Bri3,
C18h18orf32, Grpel1, Pdk2, Idi1, Ephx2, Lrp1, Mgst1, Acyp1, Tp53i13, Sdf2l1, Acadm, Uox, Serp1, Sult1a1, Reep6, Srsf5, Wbp2, Klf15, Itih4, Fmo5, Slc2a2, Fmo1, Cnn3, Pah, Dnaja2,
Sparc, Pc

Down-regulated or lower (298):
Mif, Pacc1, Pgrmc2, Rrp7a, Eef2, Etfb, Slc3a2, Atp5f1c, Litaf, Glod5, Nipsnap3a, Gstm1, Gsta3, Ssr3, Hibadh, Akr7a3, Anapc5, Anp32a, Abcb11, Prodh2, Tgoln2, Aox1, Plpp3, Plg, Papss2, Tln2,
Tollip, Kctd6, St3gal6, Ibsp, Banf1, Hrg, Ndufb7, Lage3, Tacr1, Sub1, Tubb4b, S100b, Irf2bpl, Snw1, H1f0, Anapc11, Fabp7, Dnajc3, Btg2, Stard10, Sod1, Kmt2b, Gc, Apoc1, Park7,
Dnaaf9, Nsdhl, Psmb3, Vdac2, Bckdhb, Ldhal1, Ninj1, Gars1, Lhfpl3, Dynlt3, Ctdsp1, Rxrg, Cyp8b1, Hsd17b2, Cxcl12, Hnrnpk, Mgat3, C1s, Cavin3, Fbp1, HSD3B, Cyp2a2, Pdia3, Crem, Rnls,
Hectd1, C13h1orf115, Hmgcs1, Map2k5, Gbe1, Aldh6a1, Ctsc, Alb, Akr1a1, Fahd2a, Ppm1f, Ugdh, Tram1, Crot, LOC302085, Pgap6, Pdia4, Tsku, Clpx, Cox5a, Dlc1, Slc22a18, Akap4, Alas2, Shmt2,
Mrpl32, Fetub, Khk, Ttc13, Katnbl1, Plekhf1, Rarres2, Rida, Asic3, Egfr, Hspe1, Smpd1, Gucy1b2, Ebpl, Cib2, Tmed10, Cyp2c11, Kynu, Araf, Cyp2f4, Pyroxd2, Slc16a1, Pcmtd2, Hal, Stac3,
Zfand6, Rab38, Canx, Dus1l, Rcbtb2, Acox2, Dnase1l3, Gclm, Btf3, Enpep, Tmem150a, Rfc1, Cyp4f6, Ephx1, Prph, Faap24, Slc25a30, Hsd17b6, Timm23, Hp, Ndufa3, Mrps28, Vps51, Pemt, Rbm8a,
Txn1, Hmga2, Exosc4, Sars1, Atp5mc1, Atrn, Slc5a7, Abcc2, Rnf10, Enpp3, Nfib, Dhrs3, Rnase4, LOC120101643, Ghdc, Tcp1, Amacr, Acp2, Retsat, Calm3, Hnrnpm, Tmed9, Mrpl11, Rpl18, Spon2,
Osgin1, Acsl1, Nlgn2, Naxd, Insig2, Pon1, Hspa5, Popdc2, Tbca, Cyp3a23-3a1, Sert1, Ddc, Acly, Smagp, Ca3, Rai14, Ppp1r3c, Sigmar1, Dhtkd1, Gck, Lamp2, Tmem205, Sult1e1, Eci3, Cth,
Otc, Mal2, Cops4, Gldc, Lman1, Sdc2, Atp5f1a, Cycs, Arhgef19, Fads1, Mgat4b, Ces1c, Fzd5, Cox7b, Pmpca, Tmbim6, Abat, Apoa5, Arf5, Fads2, Dusp2, Comt, Ctsh, Kdelr2, Hao2,
Me1, Pkig, Nr1h4, Tst, Adora3, Ier2, Csad, G0s2, Acat1, Psmd4, Hand1, Rexo2, Zfp36l1, Depp1, Pecr, Fbxw5, Cfi, Nptxr, Gsta2, Nt5e, Atp5mc3, Znrf1, Adipor2, Ndufb5, Nubp1,
Plau, Vtn, Fgb, Rack1, Gstt3, Mxd4, Tspan12, Hmgn1, Cyp3a18, Gckr, Oaf, Mrps23, Fabp1, Pgrmc1, SULT1C1, Smad5, Pkdcc, Kcna2, P4hb, Ldha, Id2, Cpb2, Prdx1, Acta2, Lipc,
Adra2b, Desi2, Isca2, Ddx6, Zfyve21, Srd5a1, Avpr1a, Psmb7, Upb1, Cideb, Csrp1, Nrep, G6pc1, C4bpa, Azgp1, Qki, Cdh1, Pmvk, Sumo3, Hhex, Sdf4, Adtrp

Gene list: Torsemide-110 mg/kg in Corn Oil-Rat-Liver-0.25d
